Set: BRD-K90333595_-666_A375_6.0_h_10.0_um
Species: Homo sapiens
Database: Harmonizome dataset LINCS L1000 CMAP Signatures of Differentially Expressed Genes for Small Molecules
Set type: small molecule perturbation
Association: gene-small molecule associations by differential expression of gene following small molecule perturbation
Measurement: gene expression by L1000 assay

Increased expression (36):
- CXADR (CXADR cell adhesion molecule)
- EIF4G1 (eukaryotic translation initiation factor 4 gamma 1)
- SOX4 (SRY-box transcription factor 4)
- PKIA (cAMP-dependent protein kinase inhibitor alpha)
- ALCAM (activated leukocyte cell adhesion molecule)
- HBB (hemoglobin subunit beta)
- SPATS2L (spermatogenesis associated serine rich 2 like)
- MAOA (monoamine oxidase A)
- NKX2-1 (NK2 homeobox 1)
- CTSB (cathepsin B)
- SLC5A3 (solute carrier family 5 member 3)
- SATB1 (SATB homeobox 1)
- LIMCH1 (LIM and calponin homology domains 1)
- IFI6 (interferon alpha inducible protein 6)
- CCN1 (cellular communication network factor 1)
- DNAJC12 (DnaJ heat shock protein family (Hsp40) member C12)
- ACSL1 (acyl-CoA synthetase long chain family member 1)
- CYP1B1 (cytochrome P450 family 1 subfamily B member 1)
- AQP3 (aquaporin 3 (Gill blood group))
- DIO2 (iodothyronine deiodinase 2)
- SLC27A2 (solute carrier family 27 member 2)
- TSC22D1 (TSC22 domain family member 1)
- KANK1 (KN motif and ankyrin repeat domains 1)
- SDC4 (syndecan 4)
- LZTFL1 (leucine zipper transcription factor like 1)
- CYP4B1 (cytochrome P450 family 4 subfamily B member 1)
- RETREG1 (reticulophagy regulator 1)
- S100A11 (S100 calcium binding protein A11)
- TNFRSF10B (TNF receptor superfamily member 10b)
- 1060P11.3
- CD163 (CD163 molecule)
- FKBP5 (FKBP prolyl isomerase 5)
- TACSTD2 (tumor associated calcium signal transducer 2)
- ADGRG6 (adhesion G protein-coupled receptor G6)
- MAP7 (microtubule associated protein 7)
- MYOF (myoferlin)

Decreased expression (31):
AKR1B10, ALDH1A1, ALDH3A1, ANPEP, CA1, CA2, CEACAM1, CEACAM5, COL1A2, COL3A1, COL6A3, COLEC12, DDX3Y, FABP5, FLI1, HMGB2, HOXB2, IGHM, MDK, MSX1, NMU, NSG1, PEG10, PLA1A, PPP1R1A,
ROBO1, RPS4Y1, SLC6A8, SNAI2, TUBB2A, WARS1
